Organism: Homo sapiens
Source: Enrichr library RNAseq Automatic GEO Signatures Human
Set type: genes differentially expressed between conditions of a GEO RNA-seq study

Up-regulated or higher (250):
AARD, AC008132.13, ACACB, ACOX1, ADA2, ADAMTS4, ALDH1L1, ALDH7A1, AP1M1, APOBEC3F, ARHGEF9, ATAD3C, ATP5F1E, AXL, BMPR1A, BRK1, BUB3, C14orf119, C15orf40, C2orf81, C5AR2, C5orf63, CA5A, CACNA1A, CAMK2G,
CARS2, CCDC32, CCL5, CDC20B, CES4A, CFAP68, CFAP97D1, CFL1, CHST12, CLN3, CMB9-22P13.1, COPS7B, COX5B, CSTB, CTC1, CYB561A3, CYB5D2, CYB5R3, DAPK2, DHODH, DNAJB6, DNAJC14, DPPA4, DZANK1, E2F2,
EIF5AL1, ELOB, ELP6, EMC10, EMC3-AS1, FAAP24, FAM120C, FAM221A, FBXO48, FDXACB1, FGF23, FHIT, FLRT2, FNTA, FRRS1L, FTH1, GABPB2, GAPVD1, GATD1, GDPGP1, GMFG, GPR85, GSTZ1, H2BC26, HBEGF,
HDAC6, HEMK1, HERC4, HINFP, HLA-V, HNRNPA1P54, HSD17B7, INMT, INPP5B, INPP5K, INTS11, ITK, KANK2, KCNMB1, KIAA1210, KLLN, KLRD1, LAIR1, LAT2, LIN28A, LRRC57, LRRC74B, LRTM3, LRTOMT, MAFG,
MCOLN1, MCPH1, MEFV, MGRN1, MMACHC, MORN3, MT-ATP6, MT-CO1, MT-CO2, MT-CO3, MT-CYB, MT-ND1, MT-ND2, MT-ND3, MT-ND4, MT-ND4L, MT-ND5, MT-ND6, MTATP6P1, MTFMT, MTND2P28, MTND4P12, MTO1, MTRNR2L1, MTRNR2L12,
MTRNR2L4, MXRA7, NABP1, NANOG, NLRC3, NMNAT1, NOA1, NR2C2, OPA3, ORAI2, PCDHA9, PCDHGA6, PCSK7, PDGFA, PEX26, PGBD4, PHC3, PLAC8, PLCG2, PLCXD1, PLEKHH3, PLPP2, PNMA8A, POU5F1, PRRG3,
PTGIR, RAB12, RASA4, RASGRP3, RCN2, RIMS2, RNF125, RNF168, RP11-113I24.1, RP11-153I24.5, RP11-286N22.8, RP11-307A17.2, RP11-331G2.6, RP11-44M6.3, RP11-531F16.3, RP4-701O16.5, RPL12, RPL18A, RPL22, RPL32, RPLP1, RPS19, RPS28, RPS6P20, RPSA,
RSRP1, RUNDC3A, S1PR3, SAG, SBF2, SCAND2P, SCRG1, SDC3, SLC11A1, SLC30A5, SLC35E3, SMAD2, SMCO1, SNUPN, SOD1, SPG21, SPG7, SPIB, SPN, SPTY2D1, SSTR2, ST3GAL2, TAPBP, TBC1D17, TBC1D7,
TBXA2R, TCF23, THAP6, TMEM170A, TMEM191C, TMEM192, TMEM41B, TMEM91, TRIM22, TRIM72, TSLIG3C, TYRO3, U2AF1, UBA52, UTP11, VDR, VMAC, WDR31, WDR45, WIPI2, WNT7B, XPNPEP3, YBX1, YIPF4, ZBTB25,
ZBTB8B, ZNF19, ZNF235, ZNF26, ZNF268, ZNF3, ZNF347, ZNF382, ZNF383, ZNF385D, ZNF492, ZNF506, ZNF532, ZNF556, ZNF561, ZNF639, ZNF665, ZNF674, ZNF70, ZNF765, ZNF766, ZNF826P, ZNF835, ZNF844, ZNF891

Down-regulated or lower (250):
ABCF1, ACSL3, ADSS2, AKAP9, ANKRD17, AP000769.1, ARHGAP11A, ASPM, ATP2B1, ATRX, ATXN7L3B, BAZ1A, BAZ1B, BBX, BDP1, BPTF, BRD7, BTF3L4, BTG1, BUB1B, C1orf21, CAND1, CCNB1, CDC27, CDK1,
CDK12, CDK6, CENPF, CEP290, CEP350, CHAF1A, CHD1, CHD7, CKAP2, CKAP5, CUX1, DCAF7, DDX17, DEK, DIMT1, DKC1, DNAJA1, DSP, DST, EEA1, EIF3A, EIF4G3, EPHA7, ERBIN, EXOC6,
FAM111B, FOXC1, FRA10AC1, FXR1, GATAD2B, GMPS, GNL3, GOLGA4, GOLGB1, H1-2, H1-4, HECTD1, HELLS, HES1, HMGA2, HMGXB4, HNRNPD, HNRNPDL, HNRNPR, HNRNPU, HOXA10, HOXA13, HOXA5, HOXD11, HSPA8,
IBTK, IGF2BP1, IGF2BP2, ING3, IPO7, ITPR2, IWS1, JARID2, JMJD1C, KDM5A, KIF20B, KIF21A, KIF5B, KLHL23, KLHL9, KMT2C, LARP1, LARP4B, LARP7, LDHA, LMO4, LSM14A, LTV1, LUC7L2, LUC7L3,
MACF1, MALSU1, MAP1B, MAP7D3, MARCHF6, MARCKS, MBD2, MBNL1, MCM3, MDN1, MED13, MED13L, MFHAS1, MRPS31, MSH6, MYO1B, NASP, NCOR1, NEMF, NFIA, NGDN, NIN, NIPBL, NOL11, NR2F1,
NR2F2, NR3C1, NSD1, NUP133, OSBPL8, PAWR, PBX1, PCDH7, PDCD10, PDS5B, PHF3, PHIP, PKN2, PNISR, PNN, PNRC1, POLR2A, POU3F2, PPP1R12A, PPP2R2A, PPP2R5E, PRIM1, PRKAA2, PRP4K, PRPF38B,
PRRC2C, PTGES3, PTPN13, PUM1, PUM3, PWP1, QKI, RAB11FIP2, RAB14, RAD21, RAD50, RALGAPA1, RANBP2, RBM12, RBM25, RBMX, RBPJ, RFC1, RIF1, RIOK1, ROCK1, ROCK2, RPAP3, SACS, SASS6,
SATB1, SCAF11, SEMA6A, SENP6, SERBP1, SETD5, SETD6, SIX1, SLC16A1, SLC38A1, SLC7A1, SLIT2, SLK, SLTM, SMAD5, SMARCA1, SMARCA2, SMC3, SMC4, SMCHD1, SNRPD1, SNRPG, SON, SOX4, SPAG9,
SPART, SPEN, SRPK2, SRRM2, SRSF11, SRSF3, STAG2, SYNCRIP, SYNE2, TARDBP, TARS1, TCERG1, TCF4, TDG, TFAP2A, THOC2, TLE4, TOP2A, TPR, TRIP12, TRPS1, TUBB, TUBB2B, U2SURP, UACA,
UBE2D2, UBE2R2, UBE3A, USP1, USP47, USP7, USP9X, UTRN, VAPA, VCAN, VPS13A, WAPL, WASHC4, WDR43, YEATS4, ZC3H15, ZFC3H1, ZFHX4, ZFP91, ZNF146, ZNF292, ZNF503, ZNF518A, ZNF608, ZNF711

Gene list: Usages Slow Rates Flp-In-293 GSE141375 3
Study: GSE141375
